Organism: Homo sapiens
Source: Harmonizome dataset LINCS L1000 CMAP CRISPR Knockout Consensus Signatures
Set type: gene perturbation
Association: gene-gene associations by differential expression of gene A following perturbation of gene B
Measurement: gene expression by L1000 assay

Increased expression (250):
SIRT3, EPHB2, TGFBI, GAPDH, PRDX2, CEACAM5, LPCAT1, PLA2G2A, FSTL1, SRSF1, KANK2, ZDHHC6, MFAP2, TIMP3, LAMA4, MYO5C, KIF20A, SLC6A8, ENO2, NID1, IMPA2, HMGB1, FGFR1, CD40, CD93,
ENO1, PTK2, DNAJA3, ENPP2, HYOU1, L1TD1, HPGD, PGAM1, MTUS1, NES, MSX1, EDNRB, SNX7, RHOB, FASN, EPHX3, MYH11, FCGBP, DNMT3A, FGFR3, TBC1D16, AHCYL1, SCD, ID1, WWC3,
FABP1, RHOBTB3, RXRA, SMARCA1, UNC13B, ACD, CEACAM6, DAPK1, CHKB, SERPINB9, FOXF1, AKR7A2, GNB1, ACTN4, MFAP4, UGT2B17, DHRS11, MALL, HNRNPA3, JAM3, LARS1, HDAC3, CXCL14, CA9, CACNA2D2,
PTBP1, MGP, COL6A2, COL4A2, DCHS1, KIF14, SEPTIN10, ASF1B, PNISR, PXDN, CBX1, IL13RA2, SPINK5, HLA-DPA1, FXYD6, WASF2, JADE2, TPI1, GSTT1, STAT3, CHEK2, CAPZB, USP11, NSD2, EGLN3,
NQO2, ICMT, PTCH1, CYP2B6, COL6A1, BLTP2, ALDH1A2, ALDH1A3, ACSL5, RGS5, GTSE1, RBPMS, VWF, MMP12, PURA, PSMC3, GANAB, PRKDC, TBX3, TMEM204, PSMD11, TBL1X, HDAC1, CDC42BPB, SUZ12,
LMO3, PPARG, SERPINB6, CIT, COL18A1, FZD5, CD99, TFDP1, CRLF1, ERBB3, PACSIN2, IGFBP2, SRSF4, MCM5, SLC39A6, MCCC2, CLCA1, TIMELESS, FAM120A, GPI, UBE2G2, FOXM1, GLG1, RNF130, IGSF3,
ECPAS, RNASEH2A, MTA1, ADCY3, PLTP, RAB20, CHD4, NDNF, ZNF589, NCOR2, LY6D, PMP22, MMP3, MARF1, DAG1, DDX46, ALDOC, S100A2, CD209, FTO, HMGB3, CDA, PHC1, HNRNPM, ADD1,
RPS4Y1, CERK, NONO, RALGDS, LPP, SLIT2, NAP1L4, MXI1, SETBP1, VCP, ARAP3, LTBP2, HILPDA, ADORA2B, MMP2, PLVAP, PCSK5, SPINK1, TENT4A, ALDOA, ADIPOR2, TNC, ASAP1, COL1A2, CENPF,
HEATR1, GPA33, GSTA1, LGR4, SNRPA, ABCC3, NETO2, GOLM1, CCNB1, TCF4, HNRNPA2B1, AKR7A3, AP2M1, MCM3, MLEC, CAV1, RAPSN, B3GNT1, GAA, EIF4G1, ELN, ACACA, CD81, SNRNP200, PSIP1,
NUSAP1, TBCD, LUC7L3, GGA1, KLF7, TSKU, HELLS, AKR1B10, SON, DPY19L1, CIRBP, TMEM109, DLGAP5, TLCD3A, SERPINB4, TRAF5, PGGHG, CPS1, MTHFD1, KRT1, POGLUT2, DDOST, TSPAN13, CCND1, NR1I2

Decreased expression (249):
S100A8, CYP1B1, CSTA, LTF, ANXA1, BAMBI, S100A9, SLPI, PERP, SCGB2A1, DEFB1, GADD45A, KRT14, TACSTD2, RGS4, SUPV3L1, SCGB2A2, BASP1, CTSD, TIMM22, LCN2, SERPINB2, NUPR1, GABRP, IFI27,
ATF3, KRT15, GALNT3, HDAC9, FTH1, CRYAB, TUFT1, EVI2A, ALCAM, GLOD4, CCL20, NEU1, NAV3, TIMM9, SCGB1D2, PITX3, SCN3A, THBS1, TM9SF3, PEG10, COBL, CFB, SOX9, HTRA1, DNAJC6,
H2BC5, DKK1, H2AC6, SLC38A1, SGK1, PLAAT4, PEG3, ALOX5, MSMB, SERPINA1, AZGP1, MICB, NIBAN1, VNN1, PTK2B, TNNT1, CEBPD, KRT5, HSPA1A, RND3, GPNMB, KRT23, AREG, EIF5A, MAP1LC3B,
DIPK1A, FLRT3, RGS10, ARHGEF3, HBD, SNCA, OXTR, ANXA4, EPCAM, KRT19, VTCN1, PLK2, MFAP5, IPO13, KRT7, CMAHP, CHI3L1, IFIT1, MMP7, DCN, PPIF, KLK11, FAM171A1, CAPN1, PROM1,
THBS2, H1-2, TIPARP, RIPK2, SCPEP1, IFI6, H2AC25, IFRD1, DNAJB1, GHR, H2BC12, FOLR1, NME5, RALA, CXCL10, H2AC8, DEPTOR, DSP, TPD52L1, C3, CD38, CLGN, MYOF, PPP1R15A, SNHG32,
HLA-DQA1, RGS2, UBE2L6, CLDN8, SYNGR3, BIK, BBOX1, CTSH, CEMIP, TRIM29, DDIT3, CYBA, PTP4A1, INAVA, KCNJ16, VEGFC, RRAGD, PRKAR2B, SGCE, ARMCX1, TRAPPC6A, TM4SF1, STMN4, TARP, CAPG,
TSPYL5, PSTPIP2, VCAN, CCL5, PIK3CA, PPM1H, PLCB1, PLLP, MT1X, OPTN, NAMPT, FCN1, DCX, ATP2B1, PCP4, JAG1, CTBS, DEF8, ITGAM, APOD, MFAP3L, DNAJB4, PRKCI, S100A14, NT5E,
AHR, ZFP36L2, FNTA, AP1G1, KLK10, CXCL11, STAT1, GAD1, CEBPG, UCP2, SRPK2, MSLN, MCTP1, ADAMTS1, TMPRSS4, MAL, CXCL2, SGMS1, DHRS7B, RTN1, WWC1, LYZ, SP100, CRISP3, CYB5R1,
BTG2, CD9, RTP4, BTF3P11, BCL2A1, TAGLN3, LGALS3, TPPP3, ASNS, C1orf115, HMOX1, CCNA1, PTPRK, OPN3, ORC5, GOLT1B, SLC31A2, AQP3, CUL2, RASGRP1, MUC16, NOX4, SYT1, SLC44A4, MYB,
CASP8, BEX4, FXYD3, CLDN7, ZNF415, RELN, MGAT2, IER5, GRB7, LIMK2, BHLHE41, LARP6, NEFM, AOC1, GALC, ADAM9, KCTD12, SAT1, CYBB, GPR137B, PLEKHF2, IRF6, OLR1, ATP5MJ

Gene list: TFDP2
transcription factor Dp-2 (E2F dimerization partner 2). The gene is a member of the transcription factor DP family. The encoded protein forms heterodimers with the E2F transcription factors resulting in transcriptional activation of cell cycle regulated genes. Alternative splicing results in multiple transcript variants. [provided by RefSeq, May 2010] (NCBI Entrez Gene Database, 7029)
Link: https://ncbi.nlm.nih.gov/gene/7029
